BTN2A2
Homo sapiens, CM4AI KOLF21J CRISPRi Gene Perturbation Atlas, Harmonizome

Up-regulated genes (212):
ABCC8, ACRBP, ADAM20, AKAIN1, ALKAL1, ANGPTL5, ANK2, ANKHD1, ANKRD30A, ANXA1, AP1B1, AP4S1, APOBEC2, ARHGAP20, ARRDC2, ATP11B, ATP2B3, ATP5MGL, BAHCC1, BEND7, BHLHE40, BPIFB4, BSX, C10orf67, C17orf107,
C9orf152, CABP4, CADM1, CAPN8, CAPN9, CASC3, CBS, CCDC154, CCDC9B, CD55, CD96, CDH5, CDKN2A, CDS1, CETN1, CHI3L2, CLIP4, CLNK, CMTM2, CNTF, COLEC10, CR1L, CRB1, CSTL1, DDHD1,
DGCR6, DLGAP1, DLX3, DMP1, DNAH8, DPEP3, DUSP9, EDAR, EGR2, EI24, ELF4, EPHA5, ERICH3, FAM107A, FAM3D, FBXO39, FNDC1, FNDC9, FUT6, FZD2, GALNT5, GDF6, GIPR, GJA3, GOLGA8N,
GON4L, GPBAR1, H4C14, HCRTR1, INSM1, IRGM, IZUMO1, KCNIP1, KCNK15, KIAA1755, KRTAP13-4, KYNU, LANCL3, LCA5L, LDHC, LITAFD, LKAAEAR1, LMNTD1, LPAR5, LPL, LRG1, LRRC10B, LRRC31, LRRN4, MAGIX,
MAP3K19, METAP1, MGAT4A, MLYCD, MMRN1, MPL, MROH6, MS4A4A, MSANTD1, MUC1, MUC21, MUSK, MYF6, MZB1, NCAPG, NDUFS1, NHLRC1, NID2, NLRP10, NOTUM, NPC2, NYX, OCSTAMP, ODF1, OPRK1,
OR2AG1, OR4M2, OR52B4, OSR2, OSTN, OXT, P2RX7, P4HA1, PADI1, PATE2, PAX4, PCDHAC1, PCDHGA9, PCDHGB2, PDZD9, PITX3, PIWIL1, PLA2G4D, PLEKHG1, PLEKHG7, PNPLA1, POC5, POU4F1, PPCDC, PPP2R5E,
PRDM15, PRM1, PROZ, PRR18, PTH2, PTPN22, PVRIG, RAB5A, RANBP3L, REN, SCARF1, SEL1L2, SGPL1, SIRPB2, SLC17A3, SLC3A1, SLC40A1, SLC6A18, SLC7A9, SMIM22, SNRK, SP6, SPEF1, SPIN1, SPINK1,
SPINK13, SPMIP7, SPMIP9, STK17A, SYNGR3, TBC1D28, TCL1B, TCN1, TEAD4, TEKTL1, TFPI, TM4SF19, TMEM100, TMEM109, TMEM161A, TMEM217, TMEM45B, TMX3, TNFSF8, TNNI2, TRPC7, TRUB2, TXNDC2, UCP3, UNC79,
WDR93, WNT10B, ZBED6, ZEB2, ZMPSTE24, ZNF302, ZNF503, ZNF524, ZNF705A, ZNF729, ZNF81, ZP3
